# ramipril

Organism: Homo sapiens
Source: DSigDB
Evidence: expression signature from Connectivity Map microarrays

Down in HL60 cells (2):
ATXN7L3B, WSB1

Down in MCF7 cells (12):
CFDP1, GINS4, GNL3L, LOC613037, NPIPB11, NPIPB3, NPIPB4, NPIPB5, SKIL, TRMT2B, XRCC2, ZNF652

Up in MCF7 cells (1):
AP1S1

Down in PC3 cells (1):
- APP (amyloid beta precursor protein)

Up in PC3 cells (6):
- HIRA (histone cell cycle regulator)
- PIP5K1A (phosphatidylinositol-4-phosphate 5-kinase type 1 alpha)
- RCC1 (regulator of chromosome condensation 1)
- LMNB1 (lamin B1)
- ANP32A (acidic nuclear phosphoprotein 32 family member A)
- RAD23B (RAD23 nucleotide excision repair protein B)
